Gene set: VAMP4
Organism: Homo sapiens
Source: Harmonizome dataset CM4AI KOLF21J CRISPRi Gene Perturbation Atlas
Set type: gene perturbation
Association: gene-gene perturbation associations by differential expression of gene A following perturbation of gene B
Measurement: gene expression by RNA-seq
vesicle-associated membrane protein 4. Synaptobrevins/VAMPs, syntaxins, and the 25-kD synaptosomal-associated protein SNAP25 are the main components of a protein complex involved in the docking and/or fusion of synaptic vesicles with the presynaptic membrane. The protein encoded by this gene is a member of the vesicle-associated membrane protein (VAMP)/synaptobrevin family. This protein may play a role in trans-Golgi network-to-endosome transport. [provided by RefSeq, Jul 2008] (NCBI Entrez Gene Database, 8674)

Increased expression (203):
TMPRSS11E, EGFL6, PCDHB7, SLC35G5, HGD, CCNB3, CLEC19A, GJB1, DAPP1, FFAR4, TRIM33, SCN2B, ROBO4, HRH4, LAPTM5, CCKAR, SLC6A18, LY86, EGFLAM, ZNF492, SLC26A4, SLC26A1, CSTL1, PTH2, ZNF556,
GNAT1, KANTR, GMFG, CUBN, CRH, FABP12, COPZ2, NAA11, DRP2, ABCG5, CA9, SLC22A13, SCNN1G, C19orf67, LYNX1, SLC39A5, NRROS, AVPR2, CXCL1, TRPV2, ADH7, OR56B2, EIF2S3B, STAT4, DDC,
ZC3H7B, RAG2, VN1R1, TRPC7, TAF9B, TREX2, SQOR, ANGPTL8, CCN3, FAM240C, H2BK1, C1orf202, H3-7, H3C3, AKR1C8, VXN, RTL5, INKA1, RAB36, ARL14EPL, TLE6, FPR2, FAM3D, P2RY2, PLVAP,
TSSK6, FOXL1, GJA9, SIX3, LGALS7B, NXPE1, CALCA, KL, LRRC70, EXOC3L1, LENG9, PIWIL4, FAM186B, SEMA3G, UBL4B, AWAT1, COX4I2, CLCN1, CD177, CTAGE9, KLF2, RPL8, ADAM2, TNNI3K, C16orf78,
IRGC, EMP1, ODF1, C11orf91, UBQLNL, ALDH1L1, CMTM2, P2RX7, SMIM22, CTF1, RBMXL2, CLDN34, PSG8, HCRT, ALOXE3, OCIAD2, SPMIP9, SLC38A3, LGALS12, FAIM2, KCNA1, LAMB4, C10orf105, MB, EVI2A,
GJC2, UBXN10, PGR, EGR3, RELN, PRPH, FGR, SMIM17, SPHKAP, B4GALNT2, SDS, OR4D1, GOLGA8H, ACSM5, BOLA2, SMCO3, CYGB, FXYD3, CHAD, WFDC13, PITX3, OR4M2, UNC13C, IL33, TRPM8,
TAS2R46, EPN3, SPAG8, PIK3C2G, SLITRK6, KMO, THSD1, EFCAB9, TBC1D28, CHRNB3, NMUR1, ANKRD33, SPDYE2B, PRR15L, AOC3, EPX, AMER2, GAD2, PLEKHO1, BCAS1, FUNDC2, TMBIM4, ZNF493, CALD1, FURIN,
MSS51, SMARCAL1, C16orf54, ANXA9, C3, RERE, MAPK10, VPS13C, UBXN1, TBX6, PINK1, WNT11, UST, KCNE3, RPL14, XKR7, UVRAG, LCP1, PRPF19, ZBTB26, CDH23, ZNF804A, NFKB2, CMTM1, HIF3A,
MYL9, IL7, HEXD

Decreased expression (83):
LIPT2-AS1, RGPD1, MROH6, HIPK4, AGFG2, LGALS1, SULT6B1, UPP2, ST8SIA4, ICAM4, KCNK15, TNS2, GADL1, EPPIN, FGF22, TENT5C, TNFRSF11B, EFNB1, STX11, REP15, TEP1, SH3TC2, REC114, PLCXD3, ANGPT4,
ENPP3, A1CF, WNT4, LYPD1, SLC17A7, ANKRD65, RAD51B, C19orf84, MPV17L, DRD4, GALNT15, HTR1B, TRIM24, SRCIN1, FAAH, ZNF875, GBA1, H2BC21, ARID5A, CILP2, G3BP1, BRWD3, CIB1, LMF1, RABEP2,
ZNF8, H2AC20, BAMBI, KATNBL1, CDC37, FAAP24, CCDC14, PTPRM, EIF3C, PLCXD2, MT1F, ZNF747, CCDC74B, H2AC12, RTL10, VAMP4, CCDC142, E4F1, MAP6D1, SLC35E4, GPR183, TLL1, ULK4, LARP1B, KRABD5,
PRKAR1B, CGREF1, STON2, RNF6, ITGA2, ZNF718, CHST13, SFXN5
